Gene list: Darinaparsin_NCI-H460
Species: Homo sapiens
Database: Harmonizome dataset Tahoe Therapeutics Tahoe 100M Perturbation Atlas
Description: Darinaparsin perturbation in NCI-H460 cell line (Tahoe Therapeutics)
Set type: drug perturbation
Association: gene-drug perturbation associations by differential expression of gene following drug perturbation
Measurement: gene expression by RNA-seq

Increased expression (100):
- PDE4D (phosphodiesterase 4D)
- PM20D1 (peptidase M20 domain containing 1)
- HSP90AA1 (heat shock protein 90 alpha family class A member 1)
- DPP10 (dipeptidyl peptidase like 10)
- PRKN (parkin RBR E3 ubiquitin protein ligase)
- ADARB2 (adenosine deaminase RNA specific B2 (inactive))
- HSP90AB1 (heat shock protein 90 alpha family class B member 1)
- DYNC1H1 (dynein cytoplasmic 1 heavy chain 1)
- NAP1L1 (nucleosome assembly protein 1 like 1)
- HNRNPA2B1 (heterogeneous nuclear ribonucleoprotein A2/B1)
- MYOF (myoferlin)
- SPTBN1 (spectrin beta, non-erythrocytic 1)
- PDE10A (phosphodiesterase 10A)
- BZW1 (basic leucine zipper and W2 domains 1)
- NALF1 (NALCN channel auxiliary factor 1)
- ENO1 (enolase 1)
- SMOC1 (SPARC related modular calcium binding 1)
- HSPA5 (heat shock protein family A (Hsp70) member 5)
- SMAD2 (SMAD family member 2)
- ASPH (aspartate beta-hydroxylase)
- PRELID2 (PRELI domain containing 2)
- SQSTM1 (sequestosome 1)
- PTPRM (protein tyrosine phosphatase receptor type M)
- MDM2 (MDM2 proto-oncogene)
- TPT1 (tumor protein, translationally-controlled 1)
- NUCKS1 (nuclear casein kinase and cyclin dependent kinase substrate 1)
- RGS2 (regulator of G protein signaling 2)
- RAD51B (RAD51 paralog B)
- SH3KBP1 (SH3 domain containing kinase binding protein 1)
- NPM1 (nucleophosmin 1)
- P3H2 (prolyl 3-hydroxylase 2)
- ZSWIM6 (zinc finger SWIM-type containing 6)
- CALM1 (calmodulin 1)
- VCL (vinculin)
- CXCL8 (C-X-C motif chemokine ligand 8)
- INTS6 (integrator complex subunit 6)
- HNRNPA1 (heterogeneous nuclear ribonucleoprotein A1)
- LDHA (lactate dehydrogenase A)
- CADM2 (cell adhesion molecule 2)
- AKAP12 (A-kinase anchoring protein 12)
- HNRNPH1 (heterogeneous nuclear ribonucleoprotein H1)
- DST (dystonin)
- LSAMP (limbic system associated membrane protein)
- TOP2A (DNA topoisomerase II alpha)
- EZR (ezrin)
- PDE3A (phosphodiesterase 3A)
- FMNL2 (formin like 2)
- EIF4A1 (eukaryotic translation initiation factor 4A1)
- CREB3L2 (cAMP responsive element binding protein 3 like 2)
- CTIF (cap binding complex dependent translation initiation factor)
- SPTAN1 (spectrin alpha, non-erythrocytic 1)
- MYH9 (myosin heavy chain 9)
- GRAMD1B (GRAM domain containing 1B)
- WWOX (WW domain containing oxidoreductase)
- PRKDC (protein kinase, DNA-activated, catalytic subunit)
- FBXL7 (F-box and leucine rich repeat protein 7)
- CTNNAL1 (catenin alpha like 1)
- AGTPBP1 (ATP/GTP binding carboxypeptidase 1)
- TPM3 (tropomyosin 3)
- ATP1B3 (ATPase Na+/K+ transporting subunit beta 3)
- DNAJC5 (DnaJ heat shock protein family (Hsp40) member C5)
- IRS2 (insulin receptor substrate 2)
- SLC2A13 (solute carrier family 2 member 13)
- YWHAZ (tyrosine 3-monooxygenase/tryptophan 5-monooxygenase activation protein zeta)
- HSPA8 (heat shock protein family A (Hsp70) member 8)
- NRXN3 (neurexin 3)
- ACTG1 (actin gamma 1)
- DDX5 (DEAD-box helicase 5)
- DDX3X (DEAD-box helicase 3 X-linked)
- SET (SET nuclear proto-oncogene)
- PTPN14 (protein tyrosine phosphatase non-receptor type 14)
- COL8A1 (collagen type VIII alpha 1 chain)
- PKM (pyruvate kinase M1/2)
- HSPD1 (heat shock protein family D (Hsp60) member 1)
- IMMP2L (inner mitochondrial membrane peptidase subunit 2)
- CENPF (centromere protein F)
- GBE1 (1,4-alpha-glucan branching enzyme 1)
- EEF2 (eukaryotic translation elongation factor 2)
- ANTXR1 (ANTXR cell adhesion molecule 1)
- ADARB1 (adenosine deaminase RNA specific B1)
- ANXA1 (annexin A1)
- SRRM2 (serine/arginine repetitive matrix 2)
- ALDH3A1 (aldehyde dehydrogenase 3 family member A1)
- AHNAK (AHNAK nucleoprotein)
- ESYT2 (extended synaptotagmin 2)
- PPP1R15A (protein phosphatase 1 regulatory subunit 15A)
- FLNA (filamin A)
- CALM2 (calmodulin 2)
- CYP1B1 (cytochrome P450 family 1 subfamily B member 1)
- RPS4X (ribosomal protein S4 X-linked)
- PGK1 (phosphoglycerate kinase 1)
- RRM2 (ribonucleotide reductase regulatory subunit M2)
- STAG2 (STAG2 cohesin complex component)
- ATP2B1 (ATPase plasma membrane Ca2+ transporting 1)
- GALC (galactosylceramidase)
- ARHGEF7 (Rho guanine nucleotide exchange factor 7)
- GLCE (glucuronic acid epimerase)
- ARL6IP1 (ARL6 interacting reticulophagy regulator 1)
- BASP1 (brain abundant membrane attached signal protein 1)
- TPI1 (triosephosphate isomerase 1)

Decreased expression (100):
ADAMTS6, GAPDH, FN1, EFNA5, CDH11, IGFBP3, GDA, SEMA3A, CD55, SRGAP1, PLCB1, FTH1, RASSF8, MFF, DCBLD2, RTN4, OSMR, TFPI, WARS1, FNDC3A, FNDC3B, PHLDA1, NEK7, TGFBI, LIMCH1,
ADGRD1, COL4A6, GPRC5A, TBXT, TM4SF1, TMX4, PTPN12, SAMD4A, VMP1, TFPI2, EPB41L3, NPAS2, MAP3K20, ZEB2, ELL2, SRPK2, CTNND2, BMERB1, MCL1, RBMS3, P4HB, IGF2BP3, RPS6, CREB5, SLC7A11,
ANKRD28, RTN1, VIM, AVL9, CD109, LRRFIP1, DPYD, COL4A5, PTEN, AGFG1, AGAP1, RPS27, CARD16, MON2, PHLDB2, JMJD1C, HLA-A, TENM3, STEAP1B, CD44, NRCAM, TXNRD1, RICTOR, NCKAP5, ENAH,
POTEF, ZC3HAV1, ZCCHC7, IL6, RAPGEF2, BIRC6, BCAS3, ITPRID2, PTGR1, CRIM1, GOLGA4, ABLIM1, EGR1, RPLP1, RPS6KC1, CDK17, ASH1L, SLC7A2, CSGALNACT1, NDUFV2, CCL5, PDPK1, AKT3, ITGA2, PICALM
